# Genes Up-Regulated In Expression In Quadriceps Muscle Of HSALR 20B Myotonic Dystrophy Mice GSE38962

Organism: Mus musculus
Source: Enrichr library HDSigDB Mouse 2021
Set type: gene signatures collected for Huntington's disease research
Resource: https://www.hdinhd.org/

Genes (604):
Abat, Abcb4, Abcb8, Abcg8, Abi2, Ablim2, Acer3, Acrv1, Acsl6, Actn2, Actr1b, Adamts20, Adamtsl5, Adcy6, Adrb1, Afmid, Ahdc1, Aig1, Akap1, Akap6, Alox12, Amh, Amhr2, Ank3, Ankrd1,
Ankrd40, Ankrd42, Ankrd61, Ankzf1, Anxa11, Ap1s1, Ap2a1, Ap4b1, Aqp11, Ar, Arap1, Arhgap44, Arih1, Armh3, Armh4, Arpp19, Arpp21, Arrdc4, Asap2, Ash2l, Asph, Atf3, Atf7ip, Atic, Atp1a2,
Atp1b2, Atp1b4, Atp9a, Atrip, Atxn2, Azin1, Bbc3, Bcdin3d, Bcl2, Bcl7a, Bcorl1, Bhmt2, Bin1, Birc5, Blmh, Bpi, Btrc, C1galt1, C2cd5, Cacna2d3, Calca, Camk1d, Camk2d, Catsper2, Cav3,
Cbln2, Ccdc125, Ccdc171, Ccdc60, Ccdc88b, Ccne2, Cd109, Cd177, Cd226, Cd276, Cd8a, Cdc42ep5, Cdkl2, Cdkn1a, Ceacam16, Cend1, Cert1, Cfl1, Chfr, Chic2, Chrna1, Chrng, Cimap3, Cipc, Cirbp,
Ckap5, Clcc1, Clcnkb, Clec16a, Clec4e, Clic3, Clip1, Clk2, Cln6, Cmbl, Cnot7, Cntnap2, Coa4, Col13a1, Col7a1, Copg1, Coprs, Cpd, Cpne2, Cpsf6, Creb3l2, Crip3, Cstf3, Ctnna3, Cux2,
Cxadr, Cyb5r3, Dapk2, Dapk3, Dctn1, Dcxr, Ddr1, Dennd5b, Dennd6b, Depp1, Dgkz, Diaph1, Dicer1, Dlgap2, Dlgap4, Dnajb5, Dnajc16, Dnajc18, Dok5, Dpp8, Drosha, Dusp11, Dusp3, Dyrk1b, Eda2r,
Egfr, Eif4e3, Elavl4, Elk4, Enkur, Eno2, Epn1, Eps15, Epyc, Erfe, Ergic1, F2r, Fahd1, Fahd2a, Fam135a, Fam171b, Fam20b, Fam53b, Fam8a1, Fbl, Fbp2, Fbxl13, Fbxl5, Fbxo27, Fbxo8,
Fem1c, Fgd6, Fgf6, Fhl1, Fndc10l, Fntb, Fosb, Frat2, Fzd1, Fzd5, Gab2, Gas7, Gca, Gcat, Gch1, Gcnt2, Gdnf, Get4, Gldn, Gng2, Golga2, Golga3, Golt1a, Golt1b, Gosr2,
Gpr151, Gsdmc4, Gsdme, Gsk3b, Gspt1, Gtf3c4, Gtpbp8, H2ac20, H4c6, Habp4, Hagh, Hbegf, Hcn2, Hdgf, Helb, Hfe, Hgs, Hhipl1, Hk2, Hlx, Hmga1, Hnrnpul1, Hoxa1, Hoxd8, Hpn,
Hr, Hs2st1, Hsd3b9, Hspa2, Hspb3, Hspb7, Hspb8, Htr3b, Icmt, Idi2l, Ifitm1, Ift122, Igf2r, Igfbp2, Il13ra2, Impdh1, Inca1, Ino80, Inpp5f, Inppl1, Ints4, Irak2, Irf5, Itga5, Itgb1,
Itk, Itpr2, Izumo1r, Jak2, Junb, Kank1, Kcnc1, Kcnc4, Kcnh2, Kcnip2, Kcnk15, Kcnq2, Kcp, Kif22, Kiz, Klf5, Klhl15, Klhl23, Klhl30, Klhl34, Klk11, Krt222, Krt39, Krt77, Krtap3-2,
Lancl1, Lhx5, Lifr, Lipk, Lmcd1, Lmna, Lmod1, Lnx2, Lrp11, Lrrn1, Lsg1, Lzic, Magix, Man2a2, Maneal, Map1b, Map2k5, Map3k7cl, Mapk1ip1l, Mdga1, Mef2c, Mettl1, Mical3, Mid1ip1, Mief2,
Mios, Mknk2, Mkrn2, Mlec, Mllt11, Mllt3, Morn2, Mpo, Mpp3, Mreg, Mrps12, Mrps5, Msantd3, Mt3, Mta3, Mtdh, Mtif3, Mtmr3, Musk, Mustn1, Mvd, Mvp, Mybpc1, Myf6, Myh1,
Myh8, Myl4, Myo5a, Myom1, Myoz3, Naa25, Napb, Ncam1, Ncoa6, Nek3, Neu2, Nfatc1, Nfatc2, Nfic, Ngfr, Nin, Nipsnap3b, Nme5, Nosip, Nox3, Nr6a1, Nrap, Nsmce2, Nt5c2, Nudt15,
Nudt16, Nudt18, Nus1, Nxn, Ociad1, Oosp1, Opn1mw, Oprd1, Osbpl10, Osbpl3, Osbpl6, Otor, Otub2, Otud7b, P2ry14, Pacrg, Pank2, Panx1, Paqr7, Pcbp3, Pcdhb19, Pcif1, Pde4d, Pdlim2, Pdlim3,
Pdxdc1, Peg3, Pemt, Per1, Pgm5, Pgpep1, Phlda3, Phykpl, Pibf1, Pigo, Pigq, Pigw, Pitpnm2, Pitx3, Pkig, Pla2g10, Pla2g12a, Plec, Plekha1, Plekha8, Plekhf2, Plp2, Plxna2, Pms2, Pola2,
Pop7, Popdc3, Por, Pou4f1, Ppargc1b, Ppm1k, Ppp1r1c, Ppp1r37, Ppp2r5c, Ppp4r1, Prkca, Prkcz, Prkg1, Prrc1, Ptdss1, Ptpn14, Ptpn21, Ptprd, Ptpre, Ptx3, Pus1, Pycard, Rab3gap2, Rab6a, Rad52,
Rai14, Ramp3, Rapgef1, Rarb, Rbfox2, Rbm14, Rbm15, Rbm38, Rbmx, Recql5, Retreg1, Rfx2, Rgcc, Rhbdl3, Riiad1, Rmp64, Rnf40, Rom1, Rpl21, Rps6ka3, Rras, Rrp12, Rsph1, Rubcn, Rusc2,
S100a4, Sap30, Sars2, Sart1, Sat1, Scaf1, Scarb2, Schip1, Scn3b, Scrib, Sctr, Scube2, Sec16a, Selenoi, Sema3f, Setd1a, Setd5, Sf3a1, Sf3b2, Sfxn3, Sgcg, Shbg, Shisa4, Sidt2, Slbp,
Slc16a6, Slc1a1, Slc23a3, Slc25a33, Slc2a9, Slc35e4, Slc38a3, Slc39a12, Slc44a1, Slc45a3, Slc46a3, Slc47a1, Slc5a8, Slc7a1, Sln, Smad5, Smad9, Smc1b, Smim3, Smtnl1, Smtnl2, Snai3, Snd1, Snn, Snx13,
Snx15, Spag17, Spag5, Sprr2d, Spsb1, Spsb2, Sptssa, Srrm2, Srxn1, St6galnac4, St8sia2, Stau2, Strc, Strn4, Sumf1, Syk, Sync, Synpo2, Synpo2l, Synpr, Syt9, Tal2, Tas1r1, Tat, Tbc1d1,
Tbc1d16, Tbcd, Tbx19, Tbx20, Tceal5, Tceal8, Tdrp, Tead4, Tekt1, Tfdp2, Tfeb, Tfip11, Tgfb3, Tiam2, Timm17a, Timm9, Timp1, Tinag, Tjap1, Tle4, Tlr6, Tmem131l, Tmem132a, Tmem17, Tmem203,
Tmem38b, Tmem62, Tmem94, Tmem97, Tmtc1, Tnfrsf12a, Tnfrsf19, Tnfrsf21, Tnpo2, Tom1l2, Tox3, Traf3, Tram2, Trip12, Trit1, Trpm8, Trub1, Tspan17, Tsr2, Tuba4a, Tubb6, Ubap2l, Ube4b, Ubfd1, Ubqln4,
Uchl1, Uck2, Uggt1, Unc13b, Ush1c, Usp13, Usp2, Usp20, Usp28, Usp30, Usp4, Usp54, Uvrag, Vkorc1l1, Vldlr, Vmp1, Vps37c, Vps45, Wipi1, Wiz, Wsb2, Xirp1, Ythdf2, Zc3h13, Zc3h3,
Zc3h6, Zdhhc4, Zfp36l2, Zxdc

Study: GSE38962
